Dgcr8 KO mouse GSE58493 sample 2475
Mus musculus, Enrichr library Gene Perturbations from GEO

Study: GSE58493
Set type: genes differentially expressed after knockdown, knockout, mutation or overexpression of the named gene
Resource: http://www.ncbi.nlm.nih.gov/geo/

Up-regulated or higher (365):
2610524H06Rik, 4930578G10Rik, 4933409K07Rik, A330023F24Rik, Aaas, Abca5, Abhd2, Acot2, Acsl1, Adam10, Ago1, Ago2, Agr2, Ahcyl2, Akt2, Alpk2, Ammecr1, Ankrd13c, Ankrd52, Aopep, Ap1s2, Apobec2, Arf3, Arhgap27, Arhgdia,
Ark2c, Arl5b, Arpc5, Arpp19, Atp8a2, AW549877, Bach2, BC030307, Bcap29, Bltp2, Bmf, Brwd3, Bub1b, C4bp-ps1, Cabp7, Cap2, Cbx5, Cckbr, Ccl9, Ccnd3, Ccnyl1, Cd24a, Cd47, Cd63, Cd82,
Cd8a, Cd99l2, Cdk5rap1, Cep170b, Cfl2, Chic1, Chn1, Clstn3, Cmtr2, Cnn3, Cnot9, Cntn1, Cpm, Cpne3, Creg1, Cryaa, Cryba1, Cryba2, Crybb1, Crygd, Crygs, Cyb5r3, D3Ertd751e, Ddx11, Dgat2,
Dhcr24, Cit, Dhrs11, Diaph3, Dicer1, Dip2b, Disp1, Dnm3os, Dnmbp, Dnmt3a, Dot1l, Dusp16, Duxbl1, Dynlt1a, Edil3, Eif3j2, Elovl5, Emd, Entpd7, Eogt, Nbl1, Ergic1, Ermp1, Ero1a, Fads1,
Fads3, Fam91a1, Fdft1, Fgf5, Filip1l, Fkbp9, Flt4, Fndc3a, Foxp4, Foxred2, Gabarap, Gabra2, Gabrg3, Gabrr3, Galnt1, Galnt7, Gamt, Gbf1, Gla, Gm10400, Gm10404, Gm13363, Gm21953, Gm3892, Gm5859,
Gna13, Gnb4, Golgb1, Golm2, Gpcpd1, Gpr158, Gpr15lg, Grik3, Hcrtr1, Heg1, Hivep2, Hmbox1, Hmgcll1, Hmgcr, Hsf1, Iars1, Ide, Igf1r, Igf2r, Igfbp7, Igsf3, Iscu, Jag2, Jam2, Jazf1,
Kcnab1, Kcnma1, Kdm6a, Kif13a, Kmt5a, Lclat1, Lgr5, Lhx1, Lifr, Lmbrd2, Lncpint, Lpgat1, Lrp11, Lrrc73, Man2a1, Map3k5, Gckr, Map7d2, Mapk11, Mapk1ip1l, Mapk6, Mapkapk2, Mapre1, Marchf6, Mboat1,
Medag, Mfsd12, Mfsd6, Mfsd8, Midn, Miga1, Mir101a, Mir124a-1, Mir124a-2, Mir124a-3, Mir15a, Mir16-1, Mir17, Mir18, Mir181a-1, Mir181a-2, Mir181b-1, Mir182, Mir183, Mir191, Mir19b-1, Mir218-1, Mir22, Mir23b, Mir24-1,
Mir27b, Mir296, Mir298, Mir29a, Mir29b-1, Mir29b-2, Mir29c, Mir301, Mir30a, Mir30b, Mir30c-2, Mir30d, Mir30e, Mir331, Mir384, Mir425, Mir7-1, Mir7b, Mir9-2, Mir92-1, Mir96, Mirlet7a-1, Mirlet7d, Mlec, Mlh1,
Mob1b, Mogat1, Mvp, Myo7a, Nab2, Nanos1, Nap1l5, Narf, Ncoa3, Ndst1, Nemp1, Nf2, Nfatc3, Ngfr, Nkrf, Nptx1, Nr4a1, Nynrin, Ogfod1, Or2y13, Or2y7, Oxct1, Pabpc1l2b, Parp12, Parvb,
Parvg, Pde3a, Pde7b, Pde8a, Pdia3, Pdk3, Pdzd2, Peg10, Pgm2, Phf8, Phtf2, Pigs, Pitpnm2, Plcb4, Plekha8, Plgrkt, Pkd2, Prmt8, Proser1, Prr11, Ptpn1, Pttg1ip, Purg, Qars1, Rab2b,
Rap1b, Rap2c, Rasgef1a, Rcor1, Rhbdd1, Rhbdf2, Rock2, Ryk, Sec61a1, Seh1l, Sel1l3, Selenbp1, Selenbp2, Serinc5, Setd7, Sgcb, Sgpp2, Sh2b3, Sh3bgrl3, Shisa6, Shisal1, Sike1, Skil, Slc19a1, Slc25a18,
Slc30a4, Slc31a1, Slc39a9, Slc41a1, Slc7a1, Slc7a5, Slc7a8, Slc9a9, Smarcc1, Smarcd2, Spty2d1, Sqle, Srebf2, Srpra, Srrm4, Ssx2ip, St6galnac2, Stat3, Stk40, Stox2, Stra6, Stradb, Stxbp4, Susd4, Taf9b,
Tbc1d30, Tbc1d7, Tc2n, Tet3, Tlcd4, Tm9sf2, Tm9sf3, Tmco1, Tmem50b, Tmod2, Tmtc1, Tnc, Tnik, Trappc2, Trp53inp2, Tspan13, Ttpal, Tuft1, Twsg1, Ubfd1, Uck2, Unc119b, Unc5a, Uprt, Usp9x,
Vmn2r42, Vps33b, Wdr95, Xist, Xk, Xkr6, Xpa, Xpr1, Zdbf2, Zdhhc15, Zdhhc2, Zdhhc21, Zdhhc4, Zfand3, Zmat3

Down-regulated or lower (235):
4632404H12Rik, 4930447C04Rik, A930018M24Rik, Abhd14b, Adcy1, Alkbh7, Amy1, Amy2a5, Ankrd27, Apoe, Arid5b, Atp6v1g1, AY036118, B930036N10Rik, Bpnt1, Ca8, Calb2, Cand2, Ccdc141, Ccdc171, Ccne2, Cdr2, Chrac1, Chrnb4, Cited2,
Commd1, Commd6, Cops9, Cox7a2l, Cplx4, Cpne9, Crb1, D830030K20Rik, Dach1, Degs1, Dhrs3, Dnah9, Dnajc15, Dtx4, Rho, Eef1e1, Efcab12, Eif4a2, Epha8, Erdr1x, Ets2, Fabp7, Fau, Fbxo27, Fbxw21,
Fscn2, Fuca2, G530011O06Rik, Gem, Glb1l2, Glb1l3, Gm10419, Gm11961, Gm15466, Gm20747, Gm20806, Gm20809, Gm20815, Gm20852, Gm20854, Gm20877, Gm2237, Gm2a, Gm3500, Gm5114, Gm5589, Gm5797, Gm6402, Gm8159, Gng13,
Gpr152, Gsc2, Gstm5, Guca1b, Gulo, Gzmm, H2-Q6, H2ac7, H2bc14, H2bc3, H3c10, H3c3, H3c6, H4c14, H4c6, Hddc2, Hspa12a, Idh3a, Ip6k2, Iqgap2, Jag1, Jam3, Kcne2, Kdr, Lap3,
Nrl, Ldhb, Lrrc4, Lrtm1, Lsm14a, Lynx1, Magef1, Mat2b, Megf9, Mgst3, Mien1, Mif, Moxd1, Mrpl11, Mvb12a, Myo10, Myrip, Ndufb8, Nefl, Nifk, Nim1k, Npl, Nrep, Nt5c3b, Nxnl1,
Olfm1, Osgep, Park7, Pde6b, Pdzph1, Peak1, Pfdn5, Pfkm, Phyhd1, Pkig, Pla2g7, Plcz1, Plekhf2, Plp2, Plpp2, Prdx1, Prm1, Prpsap2, Psg16, Rab27b, Rcvrn, Rheb, Rmrp, Rnu12, Rnu1b6,
Rnu2-10, Rny1, Rom1, Rpl11, Rpl26, Rpl7, Rprl1, Rprl2, Rprl3, Rps20, Rps24, Rps29, Rps4x, Rrp1b, Rs5-8s1, Rtl8a, S100a1, Scarna13, Scarna17, Sccpdh, Sdr39u1, Sfxn5, Sgtb, Slc46a1, Slc4a5,
Slc60a1, Snora16a, Snora21, Snora24, Snora3, Snora33, Snora34, Snora61, Snora69, Snora73a, Snora73b, Snord104, Snord115, Snord116, Snord118, Snord14d, Snord14e, Snord15a, Snord15b, Snord22, Snord33, Snord35b, Snord3b4, Snord47, Snord49a,
Snord49b, Snord55, Snord57, Snord61, Snord68, Snord73b, Snord8, Snord82, Snord87, Snrpb, Spata6, Sprn, Ssbp4, St6galnac6, Stk35, Strip2, Tcea3, Tceal9, Tcta, Terc, Tlcd5, Tle3, Tmem141, Tmem160, Tmsb10,
Tnfaip3, Top1mt, Trappc2b, Trip10, Tsen34, Ubtd1, Vmn1r143, Zc2hc1c, Zfas1, Zfp593
